BB-52-UP66_10uM
Homo sapiens, Harmonizome dataset NIBR DRUG-seq U2OS MoA Box Gene Expression Profiles

Dose=10uM, Bopindolol, beta1-Adrenoceptor Antagonists targeting ADRB1 (Novartis, 44112)

Link: https://pubchem.ncbi.nlm.nih.gov/compound/44112
Set type: drug perturbation
Association: gene-drug perturbation associations by differential expression of gene following drug perturbation
Measurement: gene expression by RNA-seq

Increased expression (6):
COX7C, RPS28, EID3, FBXW5, RPL19, VRK1

Decreased expression (4):
- TSPAN4 (tetraspanin 4)
- MFSD12 (major facilitator superfamily domain containing 12)
- SND1 (staphylococcal nuclease and tudor domain containing 1)
- RPL32 (ribosomal protein L32)
